Organism: Homo sapiens
Source: Enrichr library LINCS L1000 Chem Pert
Set type: genes differentially expressed after treatment with a drug or compound
Resource: https://clue.io/

Up-regulated or higher (71):
COL1A1, TRIM13, KCNH6, AIRIM, GP9, ASB6, MISP, ZNF287, PTPRF, MPC2, ART3, JPT2, UBL4A, CD7, FAM13B, H3C8, ADRA2B, ADCYAP1, AGTPBP1, PCM1, TACC2, EHD1, CDV3, BTN3A2, HIGD1A,
GPER1, SYK, CAPN10, HCCS, GTF2H2B, BEX4, GRIK2, DDX3X, GGT1, BHLHE40, CD47, CRISP1, GADD45A, C11orf71, INPP5D, ALDH1A3, NXT1, CRISP3, KIAA0753, CDK2, GNB5, ALDH1L1, GFI1, CCNF, TMEM50A,
ATXN2L, APOE, RPL39L, HRAS, NOTCH1, CENPM, CASP6, FMO3, ADRA1D, DNAJC9, APOOL, ADIPOR2, TOP2A, EPRS1, CBLL1, TRAPPC3, CLPX, DPT, FCGR2A, CRK, ACOX1

Down-regulated or lower (94):
- ABHD2 (abhydrolase domain containing 2, acylglycerol lipase)
- ADSS2 (adenylosuccinate synthase 2)
- AKT1 (AKT serine/threonine kinase 1)
- AP1M2 (adaptor related protein complex 1 subunit mu 2)
- APMAP (adipocyte plasma membrane associated protein)
- ASF1A (anti-silencing function 1A histone chaperone)
- ASRGL1 (asparaginase and isoaspartyl peptidase 1)
- ATP8B2 (ATPase phospholipid transporting 8B2)
- AURKA (aurora kinase A)
- CABIN1 (calcineurin binding protein 1)
- CALM1 (calmodulin 1)
- CALML5 (calmodulin like 5)
- CCL18 (C-C motif chemokine ligand 18)
- CDC14B (cell division cycle 14B)
- CDKN2D (cyclin dependent kinase inhibitor 2D)
- CDSN (corneodesmosin)
- CFLAR (CASP8 and FADD like apoptosis regulator)
- CHD7 (chromodomain helicase DNA binding protein 7)
- CLSTN1 (calsyntenin 1)
- CNIH1 (cornichon family member 1)
- CNOT4 (CCR4-NOT transcription complex subunit 4)
- COPZ2 (coat protein complex I subunit zeta 2)
- COX7B (cytochrome c oxidase subunit 7B)
- CSGALNACT2 (chondroitin sulfate N-acetylgalactosaminyltransferase 2)
- CSHL1 (chorionic somatomammotropin hormone like 1)
- CTSS (cathepsin S)
- CTSZ (cathepsin Z)
- DFFB (DNA fragmentation factor subunit beta)
- DKC1 (dyskerin pseudouridine synthase 1)
- DPF2 (double PHD fingers 2)
- DRP2 (dystrophin related protein 2)
- DYNC1LI2 (dynein cytoplasmic 1 light intermediate chain 2)
- EBP (EBP cholestenol delta-isomerase)
- ECPAS (Ecm29 proteasome adaptor and scaffold)
- ENPP1 (ectonucleotide pyrophosphatase/phosphodiesterase 1)
- ERAL1 (Era like 12S mitochondrial rRNA chaperone 1)
- ERC2-IT1 (ERC2 intronic transcript 1)
- ESRRA (estrogen related receptor alpha)
- FGA (fibrinogen alpha chain)
- GFAP (glial fibrillary acidic protein)
- GMFB (glia maturation factor beta)
- GORASP2 (golgi reassembly stacking protein 2)
- HFE (homeostatic iron regulator)
- HLA-DRA (major histocompatibility complex, class II, DR alpha)
- HRH3 (histamine receptor H3)
- IGFBP2 (insulin like growth factor binding protein 2)
- IL16 (interleukin 16)
- IMPDH1 (inosine monophosphate dehydrogenase 1)
- ITCH (itchy E3 ubiquitin protein ligase)
- ITPK1 (inositol-tetrakisphosphate 1-kinase)
- KIAA0319L (KIAA0319 like)
- KIFBP (kinesin family binding protein)
- KIR3DL1 (killer cell immunoglobulin like receptor, three Ig domains and long cytoplasmic tail 1)
- KLHDC2 (kelch domain containing 2)
- LHCGR (luteinizing hormone/choriogonadotropin receptor)
- MAPKBP1 (mitogen-activated protein kinase binding protein 1)
- MCTP1 (multiple C2 and transmembrane domain containing 1)
- MYDGF (myeloid derived growth factor)
- NEU2 (neuraminidase 2)
- NFIB (nuclear factor I B)
- NPEPL1 (aminopeptidase like 1)
- NPM1 (nucleophosmin 1)
- NPM3 (nucleophosmin/nucleoplasmin 3)
- NSUN6 (NOP2/Sun RNA methyltransferase 6)
- NUP133 (nucleoporin 133)
- OLFML2B (olfactomedin like 2B)
- PCCB (propionyl-CoA carboxylase subunit beta)
- PDIA6 (protein disulfide isomerase family A member 6)
- PECR (peroxisomal trans-2-enoyl-CoA reductase)
- PKLR (pyruvate kinase L/R)
- PLSCR2 (phospholipid scramblase 2)
- PLXNA1 (plexin A1)
- POP4 (POP4 ribonuclease P/MRP subunit)
- PPP2R5D (protein phosphatase 2 regulatory subunit B'delta)
- PREPL (prolyl endopeptidase like)
- RFPL2 (ret finger protein like 2)
- RFX1 (regulatory factor X1)
- RPA1 (replication protein A1)
- RPL18 (ribosomal protein L18)
- RREB1 (ras responsive element binding protein 1)
- RRP8 (ribosomal RNA processing 8)
- SHC1 (SHC adaptor protein 1)
- SIKE1 (suppressor of IKBKE 1)
- SLC29A1 (solute carrier family 29 member 1 (Augustine blood group))
- SLC38A6 (solute carrier family 38 member 6)
- SMYD3 (SET and MYND domain containing 3)
- SNCA (synuclein alpha)
- SPINK2 (serine peptidase inhibitor Kazal type 2)
- SSBP2 (single stranded DNA binding protein 2)
- SSTR3 (somatostatin receptor 3)
- STAT3 (signal transducer and activator of transcription 3)
- TIMM17B (translocase of inner mitochondrial membrane 17B)
- TMEM230 (transmembrane protein 230)
- TRD (T cell receptor delta locus)

Gene set: CPC013 SKB 24H-BRD-U68942961-10.0
